Regulation of cytokine production in Primary T-cells, Interleukin-2 (IL-2) 500 IU/ml
Homo sapiens, BioGRID ORCS

Genes with a positive z-score are enriched in an IL-2 high population upon activation, suggesting the gene activity increases cytokine production|Genes with a negative z-score are depleted in an IL-2 high population upon activation, suggesting the gene activity inhibits cytokine production

Cells: Primary T-cells (T cell)
Setup: Cytokine exposure, 8 Days, Interleukin-2 (IL-2) 500 IU/ml
Phenotype: protein/peptide accumulation
Library: Human CRISPR Activation Pooled Library (Calabrese) (CRISPRa, activation, dCas9-VP64)
Format: Pool, phenotype screen
Genes scored: 444
Analysis: MaGeCK
Study: Schmidt R (2022), PMID 35113687

Hits (444):
VAV1, IL2RB, CD28, TRIM21, IL2, LCP2, FOSL1, OTUD7B, FOXO4, EMP1, LHX6, OTUD7A, RAC2, RIPK3, FOXQ1, CDKN2C, ANXA2R, APOBEC3D, IRX4, FOSB, PIK3AP1, MAP3K12, EMP3, DEF6, FPR2,
NLRC3, DEPDC7, P2RY14, SLC16A1, RYR1, PAPOLG, CREB5, HELZ2, ZNF296, CLSTN2, ART1, ZAP70, APOBEC3C, LAT, ALX4, TNFSF11, SWAP70, SIRT1, PARP15, GRIN3A, LHX4, CBY1, CNR2, MIER3, FCHSD2,
ABCB10, TRPV5, AADACL3, POU2F2, PRKD1, HCAR2, CDKN2D, RRAS2, TRAF3IP2, GSDMD, HDAC7, NOTCH1, ACTB, SEC14L2, PRKCB, MYO1B, BEX4, APOL2, KIF2C, TAF15, IL2RG, PRKD2, MAGED2, DOCK5, TNFRSF10B,
GRINA, DDIT3, TNFRSF1B, CD2, NFATC2, GPR171, HSD17B7, ADAM23, IL9R, MED9, TMEM164, CBX4, EEPD1, GPR84, CDKN1C, MAP3K6, APOBEC3G, POLK, ZBTB7A, CBFA2T2, EIF4A3, PDE3A, LHX9, CDT1, CBFA2T3,
NIBAN1, KRT18, WDPCP, VAV3, IL36A, SH2D1A, SMARCA2, APOBEC3F, RNF8, WIPF1, CD6, FOSL2, MTMR11, PLCG2, TTC34, LRRC20, MARCHF7, SMYD4, PPIL2, FOXD2, OSBPL2, NPDC1, PACRGL, TRMT10B, STX12,
TRPM4, SRC, UBIAD1, AKAP12, RUNX3, HEMGN, RAC1, PIM1, RADX, CDCP1, VDAC3, SLC6A4, RAB3D, RASGRP1, BAZ1A, RASGRP3, KSR1, USP53, GCNT2, SAFB2, VCP, SH2D3A, ZC3HAV1, BCL9L, MX2,
CCR9, ZNF395, TPGS2, HLA-DOA, SLC39A9, GSTM1, ICOS, SHOC2, KRTAP8-1, DCTN5, SPIRE2, ATP2C1, ZNF701, TNFRSF1A, ISM1, LMNA, CPN1, ALDH3B2, STRADB, PIK3CA, IRX5, BTK, CEP78, PLK4, FOXD1,
TAB3, EPOP, PPP3CC, SLC4A1, RAB7A, GPR18, CUL1, SPINT3, AGBL3, SERPINB9, KSR2, SOX21, RPS6KA3, CCR1, HEPHL1, ESRP1, RNF38, UBTD2, B3GAT1, SLC5A10, SAMSN1, DPH1, ADPRHL1, HS3ST2, TMSB15B,
LETM2, ANKRD49, UBE2W, RIPPLY1, SALL4, NTS, MUC21, SYNPO2L, PRDX2, CD5, CALM2, MYO1F, ZNF423, ADGRG6, FIP1L1, TRIM28, EPB41, MAML2, B3GNT5, NRCAM, TSC22D3, NUDT4, FYRD1, RBMS1, BLM,
LIMD2, CIROZ, SPN, GJB2, ZDHHC7, GIMAP5, ARAP3, CD44, SOX7, BAIAP2, STAT5A, HAUS7, GABRA4, FSTL5, HEBP1, CAMK4, AHR, RRM2, CHSY3, UNC13D, SORBS1, COLEC10, INSR, SCRT2, SLAMF1,
OSBPL11, ABHD17C, S100P, SPRY1, GDPD2, SLC39A2, COL4A3, TMPRSS13, PTPRH, SOX18, PC, SPRED2, CDYL, FAM187B, EPN3, SOX6, PPARG, KHDRBS2, RCCD1, TRIM6-TRIM34, RBMXL1, CDC50B, C9orf85, PLD2, GXYLT1,
SHANK3, CEP20, PRDM16, STK38L, PIK3C2B, CPNE9, QPCTL, TRERF1, ULK1, OGFOD2, FGFR1, TNNT2, MINAR1, RDM1, ANTXR2, OMP, ASTL, MYCBP2, HKDC1, SLA, LRRC52, RAP1A, NUDT10, FUS, SIGIRR,
CD200, DOLK, UPK3B, GPHN, XPO7, RBP4, LMBRD2, BTN3A1, SLC8A2, TFCP2L1, CCL1, PEAK3, R3HCC1, RALB, EN2, PCBP2, PSD2, SYNGR2, ARHGAP30, RAP2C, OSBPL5, SLC45A1, CD200R1, INPP5D, ABI3BP,
SLC29A4, CNRIP1, EXOSC6, B4GALNT3, CSF3R, RAX2, ADCY1, SIGLEC6, FOXD4L6, PAICS, TRAPPC2L, TMC7, GTSF1L, NDNF, FERMT1, CBLB, PPL, ZEB1, COLQ, CEBPB, ARHGAP19, RLN2, EIF3K, WBP4, GALR1,
ANKRD12, PLSCR1, ATP6V1H, KANK3, FOXL2NB, PYGL, SPMIP5, ETS1, ARHGAP15, DUSP2, FOXI3, CCT2, LASP1, CRTC3, SETD1B, ATP2A2, ZNF445, NEUROG2, BCL2L2-PABPN1, SSC5D, GMIP, LAPTM5, FUT4, PTPN12, PACSIN3,
ARHGAP27, BTLA, UBASH3A, CD4, SP6, SLC20A2, SIGLEC10, CEP126, CEACAM7, FCRL5, PTPN7, CD244, PITPNA, AMZ1, FOXL2, SIT1, EIF2B3, FRMD4B, CALN1, SLCO5A1, HERC1, IKZF1, SLC39A8, ARID3A, MUC1,
NKX2-6, SYPL1, PTPN22, SOX13, NR4A1, PIP5K1A, KLF2, SPRED1, LRRC25, LAX1, SMOC2, FOXA3, ITPKC, LYN, SMAGP, PTPRC, PIP5K1B, UBASH3B, LCK, CST5, CD52, GCSAM, TCF12, POLR3K, JMJD1C,
FOXE1, EOMES, GRB2, PTPN6, NR4A3, ITPKB, ZEB2, PSTPIP1, GCSAML, LIME1, CEACAM1, IKZF3, GRAP, ARHGDIB, SLA2, ITPKA, LAT2, INPPL1, MAP4K1
